# RNF40 KD human GSE38173 sample 1380

Organism: Homo sapiens
Source: Enrichr library Gene Perturbations from GEO
Set type: genes differentially expressed after knockdown, knockout, mutation or overexpression of the named gene
Resource: http://www.ncbi.nlm.nih.gov/geo/

Up-regulated or higher (307):
ACBD4, ACKR5, ACTG2, ACTR10, ACTR3, ACTRT1, ADCY3, ADM2, AFF4, ALOXE3, ANAPC16, ANKRD1, ANXA1, AP1S2, APOBEC3B, ARHGDIB, ARMC5, ARPC5L, ASPM, ATAD1, ATAD3B, AURKB, BAMBI, BCYRN1, BNIP3L,
BRICD5, BUB1, CACNG1, CAPN2, CD55, CD5L, CD70, CDC42EP5, CDC45, CDKN3, CENPN, CENPW, CEP19, CEP350, CEP55, CHAC1, CHCT1, CHMP7, CHRNA5, CKAP2L, CKLF, CLOCK, COA6, COL8A2, CPLX1,
CRIP1, CRISP2, CRTC2, CTAGE10P, CTU1, CYP1B1, CYSTM1, DBNDD2, DHRSX, DIS3L, DMWD, DNAJC25, DOHH, DPP9, DUSP19, DUSP5, EBP, ECT2, EGFEM1P, EIF1AD, EIF3IP1, EMC2, ENY2, ERAP2, ERH,
ESCO2, ESM1, ETS1, FBXL12, FCHO2, FLNA, GADD45GIP1, GAGE10, GAGE8, GCSAM, GDF15, GET3, GGH, GIT1, GMNN, GNRH1, GOLGA4, GPAA1, GPC1, GPT2, H1-0, H2AZ2, H4C3, HAT1, HDGFL3,
HERPUD2, HES4, HLA-DRB3, HMGB2, HNRNPU, HS1BP3, IFT20, IGF2BP1, IGF2BP2, IGFBP7, IL36A, INF2, INHBE, INTS11, INTS15, IPCEF1, ITCH-IT1, ITGB3BP, ITPK1, JARID2, KCNIP4-IT1, KIAA0408, KIF18A, KIF20B, KIFC1,
KIFC2, KLF4, KLF5, KLF9, KLHL28, KRTAP4-4, LCE2A, LINC02693, LMBR1L, LMOD3, LOC100128288, LOC100128361, LRRFIP1, LSM5, LY96, LYSMD1, MAD2L1, MAGOH, MAN2A2, MAP1LC3B, MED13L, MED21, METTL26, METTL5, MFAP4,
MICAL1, MIMS2, MINDY1, MIR100HG, MIR1915HG, MIR29B1, MIR365A, MIR516A1, MIR877, MITD1, MRGPRE, MT1M, MTA2, MTHFD2, MYBL2, MYO3B, NAP1L1, NCAPG, NDC80, NFE2L2, NFIB, NXT1, OGFRL1, OTUD7B, PBDC1,
PBX3, PCDHB19P, PCED1A, PCNP, PEA15, PGM2, PHF20, PMAIP1, POC1A, PPP1R12C, PPP1R15A, PPP3CA, PPP3R1, PRKAB2, PRKCSH, PRPF19, PTBP3, PTTG1, PTX3, RAB35, RAB39B, RAB8B, RAD51AP1, RAG1, RANBP9,
RAP1B, RGS2, RIOK3, RMND1, RNASEH2B, RND3, RNF149, RNU1-1, RNU1-3, RNU6-1, RNU6-15P, RNVU1-7, RNY4, RPF1, RPL39L, RRN3, RSL24D1, RSRP1, S100A9, SAP30BP, SEMA3E, SEPTIN7, SGPL1, SHISA2, SHROOM4,
SIPA1L3, SLC16A1, SLC1A4, SLC26A4-AS1, SLC47A1, SLU7, SMIM13, SNAPC1, SNAR-A1, SNF8, SNHG1, SNHG5, SNORA12, SNORA7A, SNORD13, SNORD32A, SNORD33, SNORD34, SNORD3A, SNORD3D, SNRPG, SNX30, SOAT1, SPINT3, SRP19,
SRP72, SSR3, STAC, STPG1, TACC3, TAGLN, TAMALIN, TARS1, TDP1, TELO2, TEX30, TFPI, TIMM44, TIMP4, TK1, TMC4, TMCO1, TMEM106C, TMEM17, TOP2A, TOR1A, TPMT, TPRKB, TRAPPC8, TRIB3,
TRIM58, TRMT10C, TRUB1, TSEN15, TSPAN1, TSSK6, TXNDC12, TXNIP, TYMS, TYMSOS, UBALD2, UBAP2, UBE2E1, UBE2Q2, UBLCP1, VN1R2, VPS35, WAC, WDFY1, WIPI1, XAB2, XPNPEP2, YAE1, YAP1, ZNF329,
ZNF384, ZNF394, ZNF549, ZNF69, ZNF721, ZRANB1, ZSCAN21

Down-regulated or lower (293):
ADAMTS1, AHCY, AKR1B10, ALDH18A1, ALOX5AP, ALPL, ANKRD33, ANKS1A, APOD, ARHGEF9, ARMCX2, ASB13, ASF1A, ATP6AP1, ATP6V0A1, B3GAT3, B4GALT7, BGLAP, BHLHE40, BRIP1, BSCL2, C19orf84, C1orf216, C3orf52, CABS1,
CADM3, CASTOR1, CCDC150, CCDC28B, CCDC71, CCND3, CD82, CDRT15L2, CERCAM, CHPF2, CITED2, CLEC17A, CLIP3, COG8, COL16A1, COL1A1, COL1A2, COL3A1, COL5A1, COL5A2, COL6A1, COL7A1, COLGALT1, COQ9, CPT1C,
CRYGB, CSF1R, CUEDC1, CUTALP, CXCL6, CXXC5, CYB5D2, CYP24A1, DCAF8, DCBLD1, DCN, DENND5B, DHX8, DIPK1B, DISP2, DKK1, DNAJC13, DNALI1, DNER, DPP3, DUS2, E2F1, EEF1A2, EEF1AKMT1, EFEMP1,
EFNB2, EI24, EIF4G3, EMILIN1, EML3, ENPP2, ENTPD4, FAAP100, FAM50B, FAM78A, FASN, FBXO47, FGD1, FKBP5, FLNC, FNDC4, FOXC2, FOXQ1, FTH1, G6PC3, GALNS, GANAB, GAS6, GLIS1, GLMP,
GNG11, GPAM, GPANK1, GPX3, GRAMD4, GSR, GTF2H4, GTF2IP1, GTF3C2, H1-2, H2AC19, H2BC12, H2BC21, H3C7, HAS1, HAS2, HDHD2, HIRA, HLA-DRA, HOXA5, HSD17B2, HSPA1A, HSPA1B, HSPA5, HSPA8,
HYAL3, IDH2, IFI30, IFI6, IGFBP6, IL11, IMPDH2, INSIG1, IRF2BPL, ITGA10, ITGA2, ITGA5, KAZALD1, KCNJ2, KCTD3, KDM3B, LAMA5, LASP1, LDB2, LDLR, LIM2, LOC100130691, LOC100131662, LOXL4, LPCAT1,
LRFN5, LTA4H, LYPLA2, MAFB, MANF, MAPKAPK3, MAPRE1, MARCKSL1, MARK4, MIR1206, MIR1323, MIR149, MIR17HG, MIR208B, MIR342, MIR620, MLLT11, MSTO1, MTURN, MUM1, NAGLU, NCS1, NDP, NECAP1, NEK4,
NID2, NISCH, NLGN2, NME3, NR2F1, NREP, NTHL1, NUTF2, OR4D1, OR5AS1, OSBP, OSR1, PCOLCE, PDGFRB, PDXDC1, PFKFB4, PGD, PGM1, PHLDA1, PLAU, PNPO, POLD4, POLR2A, POSTN, PPDPF,
PPID, PPM1F, PREP, PRICKLE4, PRIM2, PTGES, PTPRJ, PUF60, RAB25, RAB5B, RAP2C-AS1, RBM23, RGS4, RNF40, RPL23A, RPL28, RPL29, RPL32P3, RPRM, RRAGA, S100A3, SAA2, SBF1, SCAP, SCD,
SDF2L1, SDSL, SEC23B, SEPHS2, SERPINE2, SHPK, SIDT2, SKIC2, SLC16A3, SLC20A1, SLC2A1, SLC33A2, SNHG10, SNHG20, SNHG3, SNORA68, SNORD113-6, SNURF, SOCS1, SPARC, SPEG, SPHK2, SPRYD3, SPTBN5, SRPX2,
SRSF2, ST8SIA2, STOML1, SV2A, SYT11, TCEANC2, TCF25, TENM3, TENT5A, TGFBI, THBS1, TLCD1, TM9SF4, TMEM119, TMEM134, TMEM150A, TMEM158, TNFRSF21, TPI1, TRIB1, TRIM16L, TRIM49D1, TRIM8, TSPAN9, TTC29,
TUBA4A, TUBB3, UBE2O, UBQLN2, UFL1, UQCC1, UROD, USO1, VASN, VAX2, WDR6, WSB2, XPA, XPNPEP1, XYLT2, ZHX3, ZMIZ1, ZNF705EP

Study: GSE38173
